LPHN2 knockdown 96h PC3
Homo sapiens, Enrichr library L1000 Kinase and GPCR Perturbations

Set type: genes differentially expressed after knockdown, knockout, mutation or overexpression of the named gene
Resource: https://clue.io/

Up-regulated or higher (300):
ACADL, ACKR5, ACSBG1, ACTA2, ACTR1A, ADAM22, ADCY1, AGRP, AMPD3, ANGEL1, ANK2, ANKRD6, ARSA, ASB1, ATP10B, ATXN2L, ATXN3, AZIN1, B3GALT2, B4GALT7, BAX, BBS9, BCAS2, BNC1, BRINP1,
BTN2A2, BTN3A1, C3orf36, C4BPA, CACNB1, CADPS, CARS1, CASP5, CCDC82, CD84, CDKL5, CDKN1A, CDKN1C, CDKN2A, CEP250, CFDP1, CHRNA1, CHRNA10, CHST10, CNKSR1, CNPY3, COL5A3, COXFA4L2, CSNK1G1, CST2,
CSTPP1, CUL9, CXCR6, CYB5R3, CYBC1, CYP11B2, CYP19A1, DAPK2, DBT, DCAF4, DCAF8, DDX41, DOCK9, DRC11, DRP2, DSP, DSTYK, DTNB, DUSP21, DYM, EEF1D, EHD2, ELL, ELSPBP1, EML3,
EPB41L5, EPS15, EPS15L1, ERC2-IT1, ETFB, EVI5, EYA2, FABP6, FAM131B, FAM182B, FANCE, FASLG, FBXL18, FCGR3B, FER1L4, FGD6, FLJ11710, FMO1, FUZ, G3BP1, GBF1, GJA4, GM2A, GNAT1, GNB5,
GNL3L, GNL3LP1, GPN3, GPR12, GPR32, GPR4, GRM8, GRN, H4C7, HADH, HECW1, HEXA-AS1, HIF3A, HLA-DOA, HLA-DQB1, HSBP1, HSPA6, HUWE1, HYMAI, IARS2, IDH3G, IDUA, IGKV1-5, IGKV1D-8, IGLV6-57,
IL15RA, INHA, IRF9, KARS1, KAZN, KCNG1, KCNIP1, KCNN4, KDM5B, KDM6B, KIR2DL4, KIR3DL3, KLHL12, KXD1, LIMD2, LIN28A, LINC00652, LLPH, LMO2, LOC100272228, LOC100507619, LOC441204, LRRK1, LRTM1, MAML3,
MAP2K5, MAP2K7, MAPK4, MARCKSL1, MAST2, MAU2, MC3R, MCCC1, MEAK7, MED27, MED8, METTL2B, MFAP1, MGAT5, MGC2889, MICOS10P1, MKRN3, MMP24, MOS, MTOR, MUC7, MVD, MYL12B, MYOZ1, NBR2,
NCOA3, NDUFAF5, NFATC1, NOTCH1, NOTCH4, NR3C1, NR5A1, NSD1, NT5M, NXPH4, OCEL1, OCRL, OGFRL1, OGG1, OPRD1, OR7C1, PABPC1, PAX3, PCDHGA8, PDLIM1, PDZD7, PGM1, PGM5, PHF21A, PHLDB1,
PIN4, PLA2R1, PLCE1, PPARD, PPP1R11, PPP4R4, PPP6R2, PPY2P, PRKAR1B, PRMT2IP, PRRG3, PSMF1, PTGIR, PTK2B, PTPN18, RAC1, RAD1, RBM42, RCVRN, RNF10, RPA4, RPL24, RPL3, RPL7, RPL8,
RXRG, SDHA, SDK2, SEC14L5, SELE, SEMA3E, SEMA6D, SF3B3, SH3PXD2A, SIN3B, SIX6, SLC15A2, SLC1A7, SLC24A2, SLC2A6, SLC39A1, SLC9A8, SLCO1A2, SLITRK3, SMARCA1, SMG6, SMG7, SMOX, SMR3B, SND1-IT1,
SNRK, SNX27, SP3P, SPG21, SPTBN5, SREK1, SUZ12P1, TAB1, TAF6, TAOK3, TAP2, TAT, TAX1BP1, TBC1D22B, TBX6, TCF25, TES, TEX13A, THOC6, TIGAR, TMEM243, TMEM39B, TNNT3, TPT1, TRAF3IP2,
TREML2, TSEN34, TTLL5, UBR2, UFM1, USP22, VPS39, WNT16, WNT3, WRNIP1, XRCC3, YES1, ZC2HC1A, ZFP36, ZMYM3, ZNF133, ZNF195, ZNF212, ZNF248, ZNF334, ZNF345, ZNF76, ZNRF4, ZSWIM1, ZXDB

Down-regulated or lower (300):
ABCC8, ACSBG2, ADAM20, ADPGK, ADRA1D, AFDN, AGO2, AKAP7, ANKRD40, APC2, APOBEC3F, APPBP2, ARF6, ARG1, ARID3A, ARL8B, ARPP19, ATOH1, ATP2C1, AURKA, B4GALNT1, BAG4, BAIAP2, BCOR, BIN1,
BIN3, BIRC5, BLMH, BLVRA, BLZF1, BMPR1A, BNIP1, BSCL2, BTBD1, C10orf88, CACNA1E, CAMKV, CAPN2, CAPRIN2, CARS2, CBR3, CCDC70, CCDC86, CD163, CD1E, CDC42, CDC42BPA, CDK4, CDKN2A-AS1, CEACAM4,
CELF3, CENPB, CENPO, CETN1, CFL1, CLOCK, CLUHP3, CNGB3, CNOT9, CNTLN, COLEC10, COPB2, CPEB3, CREBZF, CRIM1, CRMP1, CRYZL1, CSF1, CT55, CTRB2, CUL1, CUL4A, CXCL12, CYBRD1, DCUN1D4,
DGCR5, DGKZ, DPP3, DR1, DUSP14, DUSP6, EDC3, EDEM1, EGR1, EGR4, EHMT1, EI24, ELAC1, ELAVL1, ENOPH1, ENY2, EPM2A, EXOG, EXOSC2, FAH, FANCG, FIP1L1, FLT3LG, FNBP4, FNDC3A,
FOXC2, FOXN3-AS2, FUS, GALR3, GARRE1, GFPT1, GHRH, GJA3, GLCE, GLUD2, GNAS, GPC5, GPR6, GRB14, GRM1, GRM2, GTF3C2, H1-1, HAPLN2, HAUS3, HGFAC, HLA-DRB1, HMGB1, HMMR, HPX,
IBSP, IER3, INTS15, KDM4C, KDM5A, KIF2A, KIF2C, KIF5B, KIFC3, KLF3, KLK15, LBR, LDHB, LIPE, LNPEP, LOC100507284, LOC440792, LRP1B, LRRFIP2, LUZP1, MAN1A2, MAT1A, MATN4, MATR3, MCM4,
METTL5, MIF, MKI67, MLLT10, MLXIPL, MRPL9, MRPS16, MRTFB, MTMR9, MTNAP1, MYL7, NCBP2, NCR2, NDST4, NDUFA9, NDUFV2, NEK4, NOP16, NPRL3, NPY5R, NR6A1, NSD2, ODAD2, OLFM4, OR1F2P,
OR2H1, PARP1, PAXBP1, PCDHB13, PCDHB8, PCDHGC3, PCNT, PCYT2, PDCD5, PDXDC1, PGAM2, PHAF1, PIGL, PIH1D1, PLD2, PLP2, PNMA1, POLR2I, POLR3F, PPIA, PPP2R2D, PPP2R3C, PPP2R5A, PPP3CB, PPP5C,
PRC1, PRDX6, PRIM1, PRKCI, PRKCSH, PRPF31, PRRC2B, PRSS22, PTCH2, PUF60, PWP1, RAB23, RAB3GAP1, RAB5IF, RABL3, RAD51, RALB, RAP2B, RBMS2, RCAN3, RDH5, RER1, RFC2, RGS9, RHO,
RIF1, RND3, RNF126, RNF126P1, ROBO3, RPIA, RPS15A, RPS24, RRM1, RSRC1, RTN4, SAFB, SATB2, SCARB2, SEC24B, SEC61A2, SELENOT, SEMA4F, SERINC3, SFXN1, SH3GL1, SH3GL2, SKIC3, SLC19A1, SMARCA5,
SMIM8, SNRNP70, SNRPD3, SNTB2, SNX6, SPAG9, SPCS3, SPOUT1, STRN, SUV39H1, TAF5L, TASOR, TATDN2, TCP10L, TDG, TET3, TGM3, TIMELESS, TIMP1, TK1, TM2D3, TM9SF2, TM9SF3, TMCO1, TMEM127,
TOMM70, TRA2B, TRAF3, TRAPPC8, TRIB1, TRIM9, TRPV4, TXNRD1, UBR4, USP24, USP7, VARS1, WASHC3, WWOX, XPO1, YAF2, YKT6, ZBTB1, ZBTB17, ZDHHC6, ZFAND5, ZFP64, ZNF337, ZW10, ZWINT
